# BRD-K56343971_vemurafenib_HS578T_3_h_0.04_um

Organism: Homo sapiens
Source: Harmonizome dataset LINCS L1000 CMAP Signatures of Differentially Expressed Genes for Small Molecules
Set type: small molecule perturbation
Association: gene-small molecule associations by differential expression of gene following small molecule perturbation
Measurement: gene expression by L1000 assay

Increased expression (28):
- RGS4 (regulator of G protein signaling 4)
- TM4SF1 (transmembrane 4 L six family member 1)
- GJA1 (gap junction protein alpha 1)
- CHI3L1 (chitinase 3 like 1)
- FOXG1 (forkhead box G1)
- UCHL1 (ubiquitin C-terminal hydrolase L1)
- PTGS2 (prostaglandin-endoperoxide synthase 2)
- CXCL8 (C-X-C motif chemokine ligand 8)
- ABCC3 (ATP binding cassette subfamily C member 3)
- TPBG (trophoblast glycoprotein)
- PTN (pleiotrophin)
- DCBLD2 (discoidin, CUB and LCCL domain containing 2)
- FABP4 (fatty acid binding protein 4)
- IGFBP5 (insulin like growth factor binding protein 5)
- CXCL2 (C-X-C motif chemokine ligand 2)
- A2M (alpha-2-macroglobulin)
- SFRP1 (secreted frizzled related protein 1)
- FGG (fibrinogen gamma chain)
- EPS8 (EGFR pathway substrate 8, signaling adaptor)
- SPP1 (secreted phosphoprotein 1)
- PEG10 (paternally expressed 10)
- EPHA3 (EPH receptor A3)
- CNN3 (calponin 3)
- ARL4C (ARF like GTPase 4C)
- ALDH1A1 (aldehyde dehydrogenase 1 family member A1)
- MAP1B (microtubule associated protein 1B)
- RARRES1 (retinoic acid receptor responder 1)
- LMNA (lamin A/C)

Decreased expression (33):
1060P11.3 ABLIM1 ADGRG6 CALR CCL5 CLDN3 CSRP1 CSTA ECM1 ERG GCH1 H1-0 IFI27 IL32 ISG15 ISG20 MAP7 MEF2C MFAP5 NCF2 NGRN PDGFRL PDLIM3 PRUNE2 S100A12
SAMD4A SFRP4 STXBP2 TARP TCF7L2 TSPYL5 VAMP8 ZBTB16
